Gene set: CPC019 MCF7 24H-BRD-K68007270-10.0
Species: Homo sapiens
Database: Enrichr library LINCS L1000 Chem Pert
Set type: genes differentially expressed after treatment with a drug or compound
Resource: https://clue.io/

Up-regulated or higher (110):
NR0B2, DPT, CFH, AIMP2, DTL, ATXN2L, SPICE1, CCNA2, USP14, CRISP1, CCDC144A, DICER1, AKIRIN2-AS1, ATP13A1, ABCA6, APOE, RAD50, IL17RC, ALPG, FGFR4, ENSA, KNL1, CDC20, AP1S1, HIC2,
CMAS, NR3C1, GHR, GTPBP8, CEP68, PKP3, H2BC21, ATP6V0A1, EI24, ULK2, HSP90B1, TATDN2, IMPG1, PECR, PTK2B, MVB12B, CCL17, BCKDHB, AGRN, AKT3, ACTL7A, CEP85, CPD, SYTL2, BBX,
CLEC16A, EPN2, ATP6V0E1, KDM4C, CXCR6, PPP1R14B, RNF34, SIGLEC8, DSG2, CDV3, ARHGAP19, CASKIN2, FAM50A, DDX31, CYP1A2, ADCYAP1, CLCNKB, PTMA, CNDP2, INVS, IL16, ADARB1, CEP76, IFT122, SNX6,
BRD3OS, ANGPT2, ABCA5, PACSIN3, IDUA, FBXO24, ARHGAP12, DBP, PIN1P1, TAPBPL, CAPRIN1, PDK3, AK2, TADA3, GAPDH, MIA2, GNAT1, KCNAB1, ITGB5, CLN8, NPR2, GNL3L, ATF2, ADA, ALDH1L1,
PLS1, ADH5, FIS1, CLU, GALR2, OSBPL7, DPM2, AKR1C3, AASS, MTMR7

Down-regulated or lower (113):
- ACOT13 (acyl-CoA thioesterase 13)
- ADAM3A (ADAM metallopeptidase domain 3A (pseudogene))
- ADAM5 (ADAM metallopeptidase domain 5 (pseudogene))
- ADCY1 (adenylate cyclase 1)
- ADGRE3 (adhesion G protein-coupled receptor E3)
- ALAD (aminolevulinate dehydratase)
- ALOX12 (arachidonate 12-lipoxygenase, 12S type)
- ALX3 (ALX homeobox 3)
- AMD1 (adenosylmethionine decarboxylase 1)
- AMH (anti-Mullerian hormone)
- ANKHD1 (ankyrin repeat and KH domain containing 1)
- ANKRD12 (ankyrin repeat domain 12)
- ANKRD36BP2 (ankyrin repeat domain 36B pseudogene 2)
- ANXA2 (annexin A2)
- ANXA3 (annexin A3)
- ANXA5 (annexin A5)
- APP (amyloid beta precursor protein)
- ARHGDIB (Rho GDP dissociation inhibitor beta)
- ARHGEF40 (Rho guanine nucleotide exchange factor 40)
- ARL1 (ARF like GTPase 1)
- ARRB2 (arrestin beta 2)
- ASB1 (ankyrin repeat and SOCS box containing 1)
- ASGR1 (asialoglycoprotein receptor 1)
- ASGR2 (asialoglycoprotein receptor 2)
- ATP2B2 (ATPase plasma membrane Ca2+ transporting 2)
- BCL6 (BCL6 transcription repressor)
- BSPRY (B-box and SPRY domain containing)
- C8orf44 (chromosome 8 putative open reading frame 44)
- CAPNS1 (calpain small subunit 1)
- CAPRIN1 (cell cycle associated protein 1)
- CASP3 (caspase 3)
- CCDC81 (coiled-coil domain containing 81)
- CD47 (CD47 molecule)
- CDH18 (cadherin 18)
- CHD9 (chromodomain helicase DNA binding protein 9)
- CHI3L1 (chitinase 3 like 1)
- CHRNA4 (cholinergic receptor nicotinic alpha 4 subunit)
- CNOT4 (CCR4-NOT transcription complex subunit 4)
- CNTLN (centlein)
- COA1 (cytochrome c oxidase assembly factor 1)
- COASY (Coenzyme A synthase)
- COBLL1 (cordon-bleu WH2 repeat protein like 1)
- COL6A1 (collagen type VI alpha 1 chain)
- COX5B (cytochrome c oxidase subunit 5B)
- DAXX (death domain associated protein)
- DBN1 (drebrin 1)
- DCAKD (dephospho-CoA kinase domain containing)
- DDOST (dolichyl-diphosphooligosaccharide--protein glycosyltransferase non-catalytic subunit)
- DDR1 (discoidin domain receptor tyrosine kinase 1)
- DDX19A (DEAD-box helicase 19A)
- DEGS1 (delta 4-desaturase, sphingolipid 1)
- DENND6B (DENN domain containing 6B)
- DLG1 (discs large MAGUK scaffold protein 1)
- DPP6 (dipeptidyl peptidase like 6)
- DUSP4 (dual specificity phosphatase 4)
- EED (embryonic ectoderm development)
- EIF4EBP1 (eukaryotic translation initiation factor 4E binding protein 1)
- EPHA3 (EPH receptor A3)
- FBRS (fibrosin)
- FERMT2 (FERM domain containing kindlin 2)
- FKBP4 (FKBP prolyl isomerase 4)
- FLJ11292
- FMO2 (flavin containing dimethylaniline monoxygenase 2)
- FOLH1 (folate hydrolase 1)
- FUBP1 (far upstream element binding protein 1)
- FUT2 (fucosyltransferase 2 (H blood group))
- FXYD3 (FXYD domain containing ion transport regulator 3)
- GABRG2 (gamma-aminobutyric acid type A receptor subunit gamma2)
- GAS7 (growth arrest specific 7)
- GDF2 (growth differentiation factor 2)
- GFI1B (growth factor independent 1B transcriptional repressor)
- GIP (gastric inhibitory polypeptide)
- GMIP (GEM interacting protein)
- GML (glycosylphosphatidylinositol anchored molecule like)
- GOLGA7 (golgin A7)
- GPX7 (glutathione peroxidase 7)
- GUCA2B (guanylate cyclase activator 2B)
- GUCY1A2 (guanylate cyclase 1 soluble subunit alpha 2)
- H2AC6 (H2A clustered histone 6)
- H2BC5 (H2B clustered histone 5)
- HAMP (hepcidin antimicrobial peptide)
- HGFAC (HGF activator)
- HMGCR (3-hydroxy-3-methylglutaryl-CoA reductase)
- HROB (homologous recombination factor with OB-fold)
- IARS2 (isoleucyl-tRNA synthetase 2, mitochondrial)
- IL1B (interleukin 1 beta)
- INPP1 (inositol polyphosphate-1-phosphatase)
- ISL1 (ISL LIM homeobox 1)
- JMJD6 (jumonji domain containing 6, arginine demethylase and lysine hydroxylase)
- KHDC4 (KH domain containing 4, pre-mRNA splicing factor)
- LAGE3 (L antigen family member 3)
- LINC01558 (long intergenic non-protein coding RNA 1558)
- LSR (lipolysis stimulated lipoprotein receptor)
- MRPL19 (mitochondrial ribosomal protein L19)
- PAFAH1B3 (platelet activating factor acetylhydrolase 1b catalytic subunit 3)
- PIP4K2B (phosphatidylinositol-5-phosphate 4-kinase type 2 beta)
- PSME2 (proteasome activator subunit 2)
- RAB31 (RAB31, member RAS oncogene family)
- RALA (RAS like proto-oncogene A)
- RPS6 (ribosomal protein S6)
- RXYLT1 (ribitol xylosyltransferase 1)
- SACK1E (scaffolding CK1 anchoring protein E)
- SATB1 (SATB homeobox 1)
- STAT5B (signal transducer and activator of transcription 5B)
- STX4 (syntaxin 4)
- TENT5A (terminal nucleotidyltransferase 5A)
- TFDP1 (transcription factor Dp-1)
- TGFBR2 (transforming growth factor beta receptor 2)
- TIMM17B (translocase of inner mitochondrial membrane 17B)
- TNIP1 (TNFAIP3 interacting protein 1)
- TRAM2 (translocation associated membrane protein 2)
- TUBB6 (tubulin beta 6 class V)
- ZC2HC1C (zinc finger C2HC-type containing 1C)
